# GSE158438_2_v_12_lenalidomide_human

Organism: Homo sapiens
Source: Harmonizome dataset RummaGEO Drug Perturbation Signatures
Set type: drug perturbation
Association: gene-drug perturbation associations by differential expression of gene following drug perturbation
Measurement: gene expression by RNA-seq

blood cells cd8pos pd 1neg day 0 cd3pos untreated subject vs blood cells cd4pos pd day 7 cd3pos one week lenalidomide subject (RummaGEO, )

Increased expression (15):
ATP11A, CD4, CTAGE8, CTDSP2, CTSB, EMILIN2, ETV6, FBLN7, GSTO1, H1-0, MFHAS1, PALM2AKAP2, PHTF2, PMCH, TSHZ2

Decreased expression (10):
- CAMK2N1 (calcium/calmodulin dependent protein kinase II inhibitor 1)
- CD8A (CD8 subunit alpha)
- CD8B (CD8 subunit beta)
- CTPS1 (CTP synthase 1)
- HR (HR lysine demethylase and nuclear receptor corepressor)
- KLRC4 (killer cell lectin like receptor C4)
- LENG8 (leukocyte receptor cluster member 8)
- MSL2 (MSL complex subunit 2)
- NSMF (NMDA receptor synaptonuclear signaling and neuronal migration factor)
- ZNF853 (zinc finger protein 853)

Study: GSE158438
Link: https://rummageo.com/term-search?q=GSE158438
